BRD-K98968761
Homo sapiens, Harmonizome dataset LINCS L1000 CMAP Chemical Perturbation Consensus Signatures

Set type: small molecule perturbation
Association: gene-small molecule associations by differential expression of gene following small molecule perturbation
Measurement: gene expression by L1000 assay

Increased expression (83):
- GH1 (growth hormone 1)
- BACE2 (beta-secretase 2)
- KLK7 (kallikrein related peptidase 7)
- KLK6 (kallikrein related peptidase 6)
- CRYBG2 (crystallin beta-gamma domain containing 2)
- ENOSF1 (enolase superfamily member 1)
- TNPO1 (transportin 1)
- POMC (proopiomelanocortin)
- SHOC2 (SHOC2 leucine rich repeat scaffold protein)
- ZNF43 (zinc finger protein 43)
- CSHL1 (chorionic somatomammotropin hormone like 1)
- TK1 (thymidine kinase 1)
- CREB3L2 (cAMP responsive element binding protein 3 like 2)
- CDIP1 (cell death inducing p53 target 1)
- TMPRSS4 (transmembrane serine protease 4)
- PLSCR3 (phospholipid scramblase 3)
- PARP11 (poly(ADP-ribose) polymerase family member 11)
- MT2A (metallothionein 2A)
- ADCY2 (adenylate cyclase 2)
- CLDN7 (claudin 7)
- LDOC1 (LDOC1 regulator of NFKB signaling)
- CSH1 (chorionic somatomammotropin hormone 1)
- IMPA2 (inositol monophosphatase 2)
- DEPDC1B (DEP domain containing 1B)
- SAP30 (Sin3A associated protein 30)
- MAP3K1 (mitogen-activated protein kinase kinase kinase 1)
- WT1-AS (WT1 antisense RNA)
- PEG3 (paternally expressed 3)
- IL12A (interleukin 12A)
- VGLL1 (vestigial like family member 1)
- TCP11L1 (t-complex 11 like 1)
- KLK10 (kallikrein related peptidase 10)
- PPP2R5A (protein phosphatase 2 regulatory subunit B'alpha)
- KANK2 (KN motif and ankyrin repeat domains 2)
- ALDH4A1 (aldehyde dehydrogenase 4 family member A1)
- TMEM51 (transmembrane protein 51)
- KLK5 (kallikrein related peptidase 5)
- HEBP2 (heme binding protein 2)
- LRCH4 (leucine rich repeats and calponin homology domain containing 4)
- BTK (Bruton tyrosine kinase)
- ZDHHC13 (zDHHC palmitoyltransferase 13)
- PRKCI (protein kinase C iota)
- MARCHF5 (membrane associated ring-CH-type finger 5)
- RIPK2 (receptor interacting serine/threonine kinase 2)
- DLG1 (discs large MAGUK scaffold protein 1)
- CEP55 (centrosomal protein 55)
- ZNF273 (zinc finger protein 273)
- COXFA4L2 (cytochrome c oxidase hypoxia associated subunit FA4L2)
- GABRE (gamma-aminobutyric acid type A receptor subunit epsilon)
- GH2 (growth hormone 2)
- PSG4 (pregnancy specific beta-1-glycoprotein 4)
- MEIS1 (Meis homeobox 1)
- H2BC15 (H2B clustered histone 15)
- NCF2 (neutrophil cytosolic factor 2)
- LILRB2 (leukocyte immunoglobulin like receptor B2)
- PHACTR2 (phosphatase and actin regulator 2)
- MTAP (methylthioadenosine phosphorylase)
- TSHB (thyroid stimulating hormone subunit beta)
- MAB21L4 (mab-21 like 4)
- APBB2 (amyloid beta precursor protein binding family B member 2)
- USP25 (ubiquitin specific peptidase 25)
- HOOK2 (hook microtubule tethering protein 2)
- NT5DC2 (5'-nucleotidase domain containing 2)
- UVRAG (UV radiation resistance associated)
- CLCA4 (chloride channel accessory 4)
- TPD52L1 (TPD52 like 1)
- KLK8 (kallikrein related peptidase 8)
- RAP2B (RAP2B, member of RAS oncogene family)
- MECP2 (methyl-CpG binding protein 2)
- TRIM29 (tripartite motif containing 29)
- CD37 (CD37 molecule)
- RFC5 (replication factor C subunit 5)
- SPEN (spen family transcriptional repressor)
- TNKS2 (tankyrase 2)
- TCAF1 (TRPM8 channel associated factor 1)
- PITX1 (paired like homeodomain 1)
- QTRT1 (queuine tRNA-ribosyltransferase catalytic subunit 1)
- CALD1 (caldesmon 1)
- TRPC2 (transient receptor potential cation channel subfamily C member 2 (pseudogene))
- SLC15A3 (solute carrier family 15 member 3)
- RAB2A (RAB2A, member RAS oncogene family)
- AP1M2 (adaptor related protein complex 1 subunit mu 2)
- RAB25 (RAB25, member RAS oncogene family)

Decreased expression (116):
- COG2 (component of oligomeric golgi complex 2)
- KLKB1 (kallikrein B1)
- RPS14 (ribosomal protein S14)
- ADH1C (alcohol dehydrogenase 1C (class I), gamma polypeptide)
- EDA (ectodysplasin A)
- CACNA2D2 (calcium voltage-gated channel auxiliary subunit alpha2delta 2)
- SGCB (sarcoglycan beta)
- AGMAT (agmatinase (putative))
- RPL23A (ribosomal protein L23a)
- RPL37A (ribosomal protein L37a)
- CLTC (clathrin heavy chain)
- SSTR2 (somatostatin receptor 2)
- ABCA8 (ATP binding cassette subfamily A member 8)
- RPL19 (ribosomal protein L19)
- RPLP1 (ribosomal protein lateral stalk subunit P1)
- COX6B1 (cytochrome c oxidase subunit 6B1)
- TBCA (tubulin folding cofactor A)
- RIT2 (Ras like without CAAX 2)
- SLC9A5 (solute carrier family 9 member A5)
- PZP (PZP alpha-2-macroglobulin like)
- SEPTIN4 (septin 4)
- LOC730101 (uncharacterized LOC730101)
- ZFHX2 (zinc finger homeobox 2)
- IKZF1 (IKAROS family zinc finger 1)
- BAD (BCL2 associated agonist of cell death)
- NKAIN1 (sodium/potassium transporting ATPase interacting 1)
- RPL32 (ribosomal protein L32)
- MAP4K4 (mitogen-activated protein kinase kinase kinase kinase 4)
- CPB1 (carboxypeptidase B1)
- CAPN9 (calpain 9)
- GPLD1 (glycosylphosphatidylinositol specific phospholipase D1)
- BPHL (biphenyl hydrolase like)
- CD302 (CD302 molecule)
- COL4A4 (collagen type IV alpha 4 chain)
- ERCC1 (ERCC excision repair 1, endonuclease non-catalytic subunit)
- LRCH1 (leucine rich repeats and calponin homology domain containing 1)
- ART4 (ADP-ribosyltransferase 4 (inactive) (Dombrock blood group))
- ADAM23 (ADAM metallopeptidase domain 23)
- PDE4A (phosphodiesterase 4A)
- PLCL1 (phospholipase C like 1 (inactive))
- NMRK1 (nicotinamide riboside kinase 1)
- PCGF1 (polycomb group ring finger 1)
- ATF7 (activating transcription factor 7)
- CA10 (carbonic anhydrase 10 (inactive))
- SRPX (sushi repeat containing protein X-linked)
- DNASE1L3 (deoxyribonuclease 1L3)
- CFTR (CF transmembrane conductance regulator)
- RPL27 (ribosomal protein L27)
- EN2 (engrailed homeobox 2)
- RPL31 (ribosomal protein L31)
- NLGN3 (neuroligin 3)
- LEFTY1 (left-right determination factor 1)
- NEUROD2 (neuronal differentiation 2)
- SLC20A1 (solute carrier family 20 member 1)
- GPR162 (G protein-coupled receptor 162)
- PLXNA1 (plexin A1)
- RPS27 (ribosomal protein S27)
- CD1E (CD1e molecule)
- ASIC1 (acid sensing ion channel subunit 1)
- SLC6A1 (solute carrier family 6 member 1)
- QTMAN (queuosine-tRNA mannosyltransferase)
- RPS13 (ribosomal protein S13)
- LGSN (lengsin, lens protein with glutamine synthetase domain)
- PRP4K (pre-mRNA processing factor kinase PRP4K)
- DCHS1 (dachsous cadherin-related 1)
- PID1 (phosphotyrosine interaction domain containing 1)
- MYT1 (myelin transcription factor 1)
- NOS1 (nitric oxide synthase 1)
- APBA2 (amyloid beta precursor protein binding family A member 2)
- ERBB2 (erb-b2 receptor tyrosine kinase 2)
- GSTA3 (glutathione S-transferase alpha 3)
- NAT2 (N-acetyltransferase 2)
- IGFALS (insulin like growth factor binding protein acid labile subunit)
- SNX1 (sorting nexin 1)
- SDC4 (syndecan 4)
- FEZ1 (fasciculation and elongation protein zeta 1)
- RPL12 (ribosomal protein L12)
- GCGR (glucagon receptor)
- AOC4P (amine oxidase copper containing 4, pseudogene)
- ADH1B (alcohol dehydrogenase 1B (class I), beta polypeptide)
- NRG1 (neuregulin 1)
- SYNGR1 (synaptogyrin 1)
- APOF (apolipoprotein F)
- HOXB9 (homeobox B9)
- ITGA8 (integrin subunit alpha 8)
- NOX5 (NADPH oxidase 5)
- FMO2 (flavin containing dimethylaniline monoxygenase 2)
- GPX5 (glutathione peroxidase 5)
- IL33 (interleukin 33)
- HAL (histidine ammonia-lyase)
- CD1A (CD1a molecule)
- MCUR1 (mitochondrial calcium uniporter regulator 1)
- NHLH2 (nescient helix-loop-helix 2)
- CCL15 (C-C motif chemokine ligand 15)
- RASL11B (RAS like family 11 member B)
- CYP2C9 (cytochrome P450 family 2 subfamily C member 9)
- RPL30 (ribosomal protein L30)
- SUPT3H (SPT3 homolog, SAGA and STAGA complex component)
- SCN1A (sodium voltage-gated channel alpha subunit 1)
- RPL7A (ribosomal protein L7a)
- FNDC4 (fibronectin type III domain containing 4)
- MAT2A (methionine adenosyltransferase 2A)
- FURIN (furin, paired basic amino acid cleaving enzyme)
- SPP2 (secreted phosphoprotein 2)
- ABCC3 (ATP binding cassette subfamily C member 3)
- GRM5 (glutamate metabotropic receptor 5)
- CES1 (carboxylesterase 1)
- SATB2 (SATB homeobox 2)
- FAXDC2 (fatty acid hydroxylase domain containing 2)
- LTK (leukocyte receptor tyrosine kinase)
- RPL24 (ribosomal protein L24)
- LDHA (lactate dehydrogenase A)
- SIRT2 (sirtuin 2)
- TMEM151B (transmembrane protein 151B)
- FBLN5 (fibulin 5)
- RPS18 (ribosomal protein S18)
